Prdm14 (DataSet_11_107)
Mus musculus, KnockTF

Method: differential expression after knockdown or knockout of a transcription factor or cofactor; direction is not given

Most changed genes, in the source's order (500):
Rhox5, Baiap2l1, Xlr4a, Olig1, Obox6, Rhox9, Ppp1r14d, Gsto1, Khdc1c, Lama1, Serpinb6c, Msc, S100a13, Gldc, Alox12, Serpinf1, Pcolce, Lefty2, Tmem68, Aqp3, Eif2s3y, Lefty1, Ccl25, Tuba3a, Dnmt3l,
Icam1, Gpx2, Uqcc6, Egr1, Nupr1, Utf1, Fcgrt, Enox1, Pdlim4, Fhl1, Otx2, Serping1, Fabp3, Pgc, Meis2, Ly6g6e, Krt42, Sp5, Lpl, Mid1, Fblim1, Lmo4, Mras, Bag3, Bmp4,
Calb2, Fkbp6, Adam32, Jam2, Sox11, Serpina3m, Nt5e, Bahcc1, Snx24, Tpmt, Pitx2, Gng10, Tcea3, Vat1, Slco2b1, Litaf, Fstl1, Klk8, Adh1, Rhox6, Agpat4, Anxa3, Gpc1, Cd276, Klk1,
Dazl, Wnt8a, Fxyd6, Gstp2, Bst2, Zscan5b, Uap1l1, Tgm1, Cenpm, Col4a1, 2310022B05Rik, Fscn1, Nherf2, Ndn, Pdk1, Calr4, Hexa, Tex14, Dppa3, Emp3, Pde1b, Itm2a, Cpsf4l, Chst2, Gfer,
Fgf17, Ank, Hs6st2, Rhox4d, Slc12a8, Gbx2, S100a1, Dnd1, Zfpm2, Fah, Nlrp4c, Dclk3, Smarcd3, Liph, Zp3, Zfp518b, Slc6a8, Arhgef3, Vwf, Khdrbs1, Tuft1, Ckmt1, Epha2, Tpd52l1, Nckap1l,
Adam23, Asb13, Gpnmb, Acsl6, Aox3, Prmt2, 2300002M23Rik, Dok2, Gja1, Mgst3, Lrig3, Abtb3, Fez1, Osm, Marcks, Tff2, Dnajc5g, Fbln1, Arl3, L1td1, Ca13, Wnt5b, Aldh3a2, Pmaip1, Hccs,
Rab11fip5, Ccnd3, Grsf1, Tek, Erdr1x, Gnas, Cox7a1, Nup210, Samd9l, Isoc2a, Was, Wdr82, Gclm, Mlxipl, Lsr, Krtcap3, Reep1, Agrp, Gm2a, Dnmt3b, Ush1c, Klk1b27, Aqp9, Pcp4l1, Eeig1,
Gad1, Hspb8, Prdm14, Dennd1c, Atxn1l, F2rl1, Csnk1e, Wfdc2, Notum, St6gal1, Fbxw17, Aire, Slc1a1, Ddah2, Glrx, Peg3, Dpysl2, Ptp4a3, Frmd6, Cdc42ep3, Tagln3, Stard8, Ahi1, Rapsn, Ly75,
Timm8a2, Cstb, Wdr45, Tspo, Amotl1, Cd3e, Rftn1, Rhbdf1, Mdk, Mthfd2, Bace1, Atp5mc2, Pdxp, Ly6e, Gpt2, Rragb, Mta3, S100a6, Tcfl5, Bahd1, Defb42, Gprc5a, Tshz3, Ttc3, Myo6,
Rnf208, Tspan32, Thy1, Ppp1r13b, Dcbld1, Pi4k2b, Htra1, Gss, Slc22a17, Rhobtb3, Nav1, Kank1, Spint1, Cldn6, Pepf, Slit2, Txndc5, Adck5, Upp1, Ldha, Slc11a1, Cdkn3, Emp1, Plcg2, Klk1b26,
Nin, Mnd1, Gfpt2, Acss1, Klf7, Syngr1, Saa3, Fbxl12, Zdhhc8, Sh3glb1, Bcam, Taf15, Klk1b5, Dusp1, Chac1, Paox, Id2, Klf5, Lgmn, Mcee, Krt8, Stat3, Prcp, Stab1, Fbxo27,
Ttc7b, C130074G19Rik, Tgfbi, Ptgis, Ahnak, Spmap1, Ppp1r1a, Fam135a, Rnase4, Psmb5, Ralbp1, T, Gse1, Bcl10, Nkx6-2, Ostf1, Kcnk6, Sccpdh, Ass1, Eras, Nr2c2ap, Prkcz, Nppb, Gpx8, Nlrc4,
Gsc, Ifi35, Mgrn1, Ube2o, Atp1b1, Klhl26, Trim36, Nenf, Nid1, Glb1, Ubd, Axin2, Ghr, Cdkn2a, Mylpf, Pdcl, Gpx4, Gng2, Card10, Ap1m2, Fmr1nb, Pigx, Uchl1, Rmnd5b, Glo1,
Vegfa, Pak1, Hs2st1, Insl3, Snai3, Psat1, Asb8, Anxa2, Krt7, Ier5l, Prkacb, BC052688, Satb1, Cd3g, Dapk1, Tceal8, Bcl3, Klf6, Susd2, Heph, Ogfrl1, Pdk4, Sri, Gpr83, Chst8,
Ap3b2, Slc1a3, Aldoc, Sh3bgrl, Slc25a33, Klhl15, Abcb1b, Nodal, Renbp, Klk1b4, Slc4a8, Exoc3l, Oat, Rassf3, Chchd10, Camta1, Arrb2, Zxda, Tcl1, C2, Cfp, Llgl1, Fbxo6, Nt5dc2, Chd9,
Hsd17b11, Pla2g1b, Itpr1, Leng9, Dcun1d4, Gtpbp10, Tob1, Senp1, Efs, Msi2, Schip1, Mmp14, Zeb1, Slc39a4, Hap1, Sfxn2, Socs2, Mme, Rerg, Tnni1, Adprh, Echdc2, Sp6, Sstr5, Scn3a,
Abcd3, Ppp1r9a, Elavl2, Krt17, Gpx6, Zfhx3, Robo4, Pycr2, Ercc5, Ly6a, Adss1, Rcan3, Arl11, Pter, Pex2, Trib3, Tspyl3, Tmem132a, Slc7a7, Nfyb, Dbp, Tspan17, Gli2, Phlda2, Bckdhb,
Bach2, Wdr93, Tomm40l, Cltb, Fgfrl1, Capn1, Ctdsp2, Pcnp, Aard, Folr1, Col9a3, Ctsb, Adi1, Coxfa4l3, N4bp2, Ctsz, D030056L22Rik, Ak7, Bex2, Crtap, Cdc25a, Serpinb6a, Tle6, Fnbp1l, Cdr2,
Nedd4l, Maml2, Jdp2, Zmat5, Rapgefl1, Tspan14, Smtnl2, Shcbp1, Dclk2, Itpkc, Pnpla2, St6galnac2, Igfbp5, Gna11, Prpsap1, Snta1, En2, Rbbp7, Hk1, Zfp473, Ctps2, Cmc1, Ccdc85b, Aldh2, Slc16a5,
Rlbp1, Ppp2r3c, Akap1, Sipa1l1, Fetub, Kctd12b, Slc29a3, Gli3, Ube3d, Rcn3, Hsd3b2, Styxl2, Armcx2, BC028528, Sult1a1, Paip1, Vegfc, Rbpms2, Lrrfip1, Gata3, Krtdap, Rnasek, Lyrm2, Bcas3, Nsf
